CPC004 HEPG2 6H-chloroxine-10.0
Homo sapiens, Enrichr library LINCS L1000 Chem Pert

Set type: genes differentially expressed after treatment with a drug or compound
Resource: https://clue.io/

Up-regulated or higher (137):
CCDC144A HGFAC BNC2 PLCE1 AASS SEC63 RPAP1 BATF JPT2 RAP1GAP GHR DNAI2 COLGALT2 TLCD3A TACSTD2 APOE HLF HDC DNASE1L1 PLS1 ITGB3 IL16 PDGFRA EPS8 PTK2B
NAXD CLN3 TCP11L1 DLEC1 CASKIN2 CD81 RHOV TCERG1 HEMK1 ANKRD12 MELK CORO1A NOC2L CCDC186 SYNGR3 FLJ42627 IFT122 EP300 ESR1 NPBWR2 BBS4 ARPC2 PNLIPRP2 NOX1 CCL5
EPS8L2 DNAJC4 PAX4 CRBN AP1M2 ETV2 HDAC6 ZWINT PHGDH KCND3 HOXA11 HLTF TAF6 NPAS2 PTN GRN REEP5 BICD2 PMM2 BIRC2 SLC5A6 EIF3M ABCF2 APC2 GTF2H3
CTDP1 ATG9A FAIM B3GALT1 BAG3 CNPY3 ADRA1A DTX3 CTRB2 CD8A METTL4 DCAF11 DSG2 DDX31 ARHGEF3 CNPPD1 ERAL1 CRADD ABCA4 NOL3 KCTD5 TANK PAPPA2 GNPDA1 SMC1A
XRCC4 CA4 C19orf53 HEBP1 NR2F6 AHNAK CCND3 CAPZA2 STIMATE CCKAR ARFGAP1 SH3BP5 CHN2 CCHCR1 CRAT CD86 ERLIN1 ACVR1 ST3GAL6 B9D2 FBL CTBP2 IL6ST ADH5 GAR1
CEP72 HNRNPA3 GAPDH AMZ2 LOXL1 ATRX NR3C1 DICER1 CAPN10 XPNPEP2 HSP90B1 CDHR1

Down-regulated or lower (37):
PRKACA, ZNF862, CNTNAP1, CCL8, BCAR3, BBS7, GABRA4, EBP, ZNF821, CDK10, CRYZ, ASCL1, ADAMTS7, OXCT1, CUL5, ARMCX6, ADO, CPSF7, ALDH3B1, AKAP13, NRP1, CEP135, KLHDC8A, AGR2, ARID3B,
SCP2, IFNA2, BABAM2, INTS9, CDK1, CDH2, BEND5, DKC1, APOE, CIAPIN1, PGM5, DNAJB5
